Organism: Homo sapiens
Source: Enrichr library HDSigDB Human 2021
Set type: gene signatures collected for Huntington's disease research
Resource: https://www.hdinhd.org/

Genes (637):
A4GALT, ABCC12, ABCC4, ABCC8, ABI3, ABLIM1, ADAM11, ADAM15, ADAMTS10, ADAMTS20, ADAP1, ADAT1, ADGRE2, ADGRE5, ADGRL1, ADGRL4, ADIPOR2, AGPAT1, AGT, AIFM3, AIRN, AJM1, ALAD, ALKBH6, ALS2CL,
AMIGO3, AMPD2, ANKRD13B, ANKRD34A, ANKS1A, ANXA3, AP1M1, AP1S1, APEH, APOE, APOL1, APOL2, APOL3, APOL4, APPL2, AQP6, ARHGEF10, ARL3, ARPC4, ARSG, ASPA, ASPHD1, ATF6B, ATP10A, ATP1B2,
ATP1B3, ATP6V0E1, B4GALNT1, BANP, BAZ1B, BCAT1, BCL2, BCS1L, BIN1, BMP1, CA2, CA4, CA9, CABLES1, CABP2, CAMK1, CAMKK2, CAPNS1, CAPNS2, CARD10, CARNS1, CASKIN2, CASTOR1, CBLN1, CCDC141,
CCDC28B, CCDC3, CCDC63, CCDC92, CCM2L, CCP110, CD34, CD38, CD81, CD93, CDC42EP1, CDC42EP2, CDC42SE1, CDKN1A, CERS6, CFAP74, CFDP1, CGNL1, CHGB, CHIA, CHKB, CHN2, CHRNB4, CIPC, CIZ1,
CLDN11, CLIC5, CLSTN2, CMTM5, CNIH1, CNMD, CNP, CNTFR, COG1, COX8A, COXFA4L2, CPM, CRHR1, CRYAB, CSRP1, CST3, CYB561D2, CYP27A1, D2HGDH, DAAM2, DAD1, DALRD3, DAO, DBNDD2, DDX41,
DENND2B, DENND4B, DESI1, DGCR8, DHRS11, DHX16, DIMT1, DIO2, DIRAS1, DIS3L, DMP1, DNASE2, DNHD1, DOCK5, DPP9, DTYMK, DVL1, DVL1P1, DYNC2I2, DYNLL1, E4F1, ECHDC2, ECM1, EDEM2, EDF1,
EEF1AKMT1, EHD2, ELOVL1, EMC10, ENDOD1, ENTR1, EPHA2, EPN2, ERBB3, ERCC1, ERMN, ESAM, ETNPPL, EVA1A, EYA2, FA2H, FAAP20, FAM110D, FAM174C, FAM193B, FAM20A, FBF1, FBXO2, FBXW5, FDXR,
FER1L5, FEZ1, FGD5, FGF11, FGFR1, FGFR2, FHIP2B, FLAD1, FNBP1, FRMD8, FRMD8P1, FRS3, FSD1, FTH1, FUZ, FXR2, FXYD1, FXYD3, GABRD, GAL3ST1, GALNT9, GAMT, GAS1, GATM, GCNT1,
GEMIN7, GIPC1, GIT1, GJA1, GJB1, GJB6, GJC3, GLUL, GNA12, GNG5, GNG5B, GOLGA7B, GPC2, GPR137, GPR162, GPR17, GPRC5B, GPT, GPX1, GRB7, GRIP2, GRK3, GRM4, GSTM2, GTPBP2,
H2BC5, HAPLN2, HAPLN4, HDAC10, HES6, HEXD, HIPK4, HR, HSD17B12, HSD3B7, HSF1, HSPA12B, HSPE1, HTRA1, HTT, IGFBP5, IGSF11, IGSF21, IL1RAP, IL20RB, IL33, INA, INF2, INPP5J, INSC,
IQCC, IRF3, ITGB5, ITGB7, ITPK1, JAML, JCAD, JOSD2, JPH4, KCNC1, KCNG4, KCNJ9, KCNK13, KCNN2, KCNQ2, KCTD13, KCTD3, KHNYN, KIAA0930, KIAA1191, KIAA1671, KIF13B, KLC2, KLHL17, KLHL2,
KLK6, LAMB3, LAMTOR2, LGI4, LHFPL6, LIMK2, LIMS2, LIN7A, LINC02210-CRHR1, LITAF, LMAN2L, LMTK1, LRRC1, LRRTM3, LTBP3, LY6G6E, LYPLA2, MAL, MALL, MAP3K12, MAP3K20, MAP4K2, MAP7, MAP7D1, MAPT,
MAZ, MBD6, MBP, MCF2L, MDK, MERTK, METTL17, METTL23, MFGE8, MFSD2A, MICALL1, MICOS10-NBL1, MIR124-1HG, MMP17, MOBP, MPP3, MRPL38, MRPL53, MRPS25, MSANTD1, MSANTD3-TMEFF1, MSLNL, MT1X, MT2A, MT3,
MTERF4, MTHFD2, MTHFSD, MTRFR, MUC6, MUS81, MVP, MXRA7, MYBPC3, MYH14, MYL9, MYO15A, MYRF, NAA60, NAB2, NAGPA, NAT8, NAT8B, NAT9, NBEAL2, NBL1, NCLN, NDE1, NDRG1, NDRG2,
NDUFA7, NEAT1, NEB, NEURL1, NEURL4, NEUROD1, NFATC2, NKAIN4, NLRC3, NME1, NMNAT2, NMRAL1, NOS3, NOSTRIN, NOTCH4, NPHP4, NPY, NR1H3, NR6A1, NREP, NRN1, NTSR2, NUBP1, OGDHL, OLFM1,
OSMR, P3H3, PACS2, PADI2, PAFAH1B3, PAGR1, PAPPA, PAQR6, PAQR7, PCBP4, PCP2, PDE8A, PDLIM2, PDLIM7, PECAM1, PET100, PEX5L, PGLYRP1, PGM5, PHKA1, PHLDA3, PHLPP1, PHTF1, PHYHD1, PIGQ,
PIK3C2B, PIP4K2A, PITPNM2, PKD2L1, PLA2G7, PLCH2, PLEKHB1, PLEKHG1, PLEKHG4, PLEKHJ1, PLEKHM2, PLEKHO1, PLIN3, PLK5, PLLP, PLOD3, PLP1, PLPP5, PLS1, PLVAP, PLXND1, PMP22, PNPLA7, PODXL, POLB,
POLR3E, POP5, PORCN, PPDPF, PPP1R35, PPP2R5B, PPP6R1, PREB, PRKCI, PRKCZ, PRODH, PRR18, PRR5, PRRT1, PRSS53, PRUNE2, PSD, PSMC4, PSTPIP2, PTPN22, PTPRS, PTPRU, PURG, PVALB, QDPR,
QKI, RAB33A, RABL2A, RABL2B, RAMP2, RAMP3, RAPGEF3, RARG, RASAL1, RASGRP3, RASL11B, RASSF2, RBFOX3, RBM17, REEP3, REXO4, RFLNB, RFNG, RGL2, RGL3, RGS5, RHOG, RIN3, RITA1, RMI2,
RMND1, RNF123, RNF19B, RORC, RPL27A, RPL28, RTKN, S1PR1, SAC3D1, SAMD1, SCN2B, SCNM1, SCRIB, SDC4, SEC14L5, SELENON, SELENOP, SEMA7A, SENP3, SEPTIN7, SEPTIN8, SERPINB1, SEZ6L2, SFSWAP, SFXN5,
SH3GL1, SIK3, SIPA1, SIPA1L2, SKI, SLAIN1, SLC12A8, SLC16A11, SLC20A2, SLC25A25, SLC25A29, SLC25A34, SLC2A1, SLC2A8, SLC39A3, SLC48A1, SLC6A9, SLCO3A1, SMIM3, SMOX, SMTN, SNAP25, SNRK, SOX10, SPACDR,
SPAG1, SPARC, SPICE1, SRRM1, SRSF9, SSNA1, ST3GAL1, ST3GAL5, ST6GAL1, ST8SIA5, STAP2, STARD10, STK11, STK32A, STMN1, STMN2, STRC, STRCP1, STUB1, STX16, STX4, SUSD5, SYDE1, SYT12, TAGLN2,
TALDO1, TARS2, TEPSIN, TEX2, TF, TGM2, THAP7, THY1, TIMP4, TINAGL1, TLCD3A, TMBIM1, TMEFF1, TMEM109, TMEM132A, TMEM141, TMEM234, TMEM250, TMEM258, TMEM266, TMEM52, TMEM63A, TMEM86B, TMT1A, TNFAIP6,
TNFSF12, TNFSF12-TNFSF13, TNFSF13, TNS3, TOMM7, TP73, TPD52L2, TPPP, TPPP3, TPRA1, TPRKB, TRIM59, TRIM62, TRIOBP, TRMT2A, TSPAN18, TSPAN2, TSPAN9, TTLL3, TTYH1, TUBB3, TUBB4A, TUBGCP6, TWSG1, TYMS,
TYRO3, UBASH3B, UBE2QL1, UBQLN4, UGT8, UNC13A, UNC13D, UQCC2, UQCR11, USP28, USP54, VARS1, VIPR2, VSNL1, VWA1, VWA7, WARS1, WBP1, WDR90, WNT2B, WSCD2, XK, XKR6, XPO1, YIPF3,
YPEL3, ZBTB16, ZBTB40, ZFAT, ZGPAT, ZNF276, ZNF341, ZNF366, ZNF384, ZNF446, ZNF692, ZNF746

Gene list: Down-regulated Genes In Cerebellum Of 10 Mon HD Q140 Mice Vs Q20 GSE78270
Study: GSE78270
